CAD
Homo sapiens, Enrichr library LINCS L1000 CRISPR KO Consensus Sigs

Set type: genes differentially expressed after knockdown, knockout, mutation or overexpression of the named gene
Resource: https://maayanlab.cloud/sigcom-lincs/#/Download

Up-regulated or higher (246):
TBC1D9, RGL1, FGG, SLBP, NDUFA3, SSBP2, GDF15, LSM8, ECM2, STC2, CD22, EEF1A2, POLR2J, XAF1, GLRX, MKNK2, RETREG1, KLHL9, MMP2, IFI44, SLC46A3, TRIP6, GNE, FTH1, COL6A1,
CCR1, CCN1, MRPL40, LRIG1, FASTKD3, TYMS, FSTL1, ARNT2, GPX1, ALOX5, RCBTB2, SMARCD3, ZFP36L1, DPYD, SLC27A3, STAB1, NRP1, LRRFIP1, S100P, IFIT3, ZNF395, DGKD, NMU, INSR, LAT2,
LGALS1, CTSL, UQCRQ, ISG15, FAP, PLK2, NR3C1, PTN, CDA, UCP2, HNMT, PLAAT3, CHST15, LEF1, SHOX2, BAG3, ZMAT3, PAX6, ANPEP, PAX5, FZD2, LGALS3BP, IGFBP5, CSRP1, IFI44L,
SNAI2, MAN2A1, HEY1, MAFB, UQCR11, IFI6, COL6A3, DTL, NID1, TIMP1, AMOTL2, HOMER3, MPDZ, LY96, GATM, GNAS, FOXO1, IFIT1, ASNS, MTUS1, LAMB1, NEDD4, LSM5, ITGAM, TPP1,
EFEMP1, S100A11, MAN1C1, KLHL41, KLF2, NDUFB1, PELI2, SLC1A3, G0S2, MICB, TFPI2, TRIO, ALDH1A3, COL5A1, RAB8A, GUSB, F3, CPS1, LRRC17, BST2, ERBIN, LOX, ABHD3, SMYD3, RPS27L,
MET, HLA-DQA1, POSTN, C5AR1, CDKN1A, CPB1, TENM3, FPR1, TPST2, NDUFS4, HDHD5, PTPRK, FGFR2, IFT25, ANK2, DLC1, RIN2, OLFML3, IFI30, RTN2, VCL, SGK1, SLC7A11, SLC2A6, RASGRP3,
PCOLCE, CD58, FAM120A, ADAMTS5, TWIST1, PDGFRA, ABCA8, ZNF91, CD99, PRDX2, DDR2, TCTA, CXCR4, NPL, RHOD, POU2AF1, NDUFAF3, MMP1, POLR2L, LPAR1, PSD3, MEIS2, FGA, SUCLG2, BASP1,
LTF, SNAP23, DMXL2, LAMA2, NDUFV1, SCG5, MICU2, TNFRSF10B, ENTPD4, SFN, POLR1D, SKP2, SMAD1, SLC7A7, TM6SF1, CA2, COL6A2, SCGB2A2, GOLGA8H, DSP, HHEX, CAV1, F13A1, CSRP2, MTRR,
CAV2, IMPDH1, ZFPM2, NDUFS8, GSDME, CXCL14, TAF10, COX7C, CHI3L1, DNAJC15, PCDH9, CFB, MBNL2, HOXA10, SULT1C2, MPP1, GNG11, DERA, COL11A1, ZWINT, IFITM2, MCCC2, SCML1, COL5A2, GOLM1,
ARHGAP29, COLEC12, LOXL2, COL3A1, PCLAF, IFITM3, SCGB1D2, CFI, POLD4, PDLIM4, TGFBI, GPX4, MDK, CAPN3, COL1A2, HOXB7, CD320, AGT, NUSAP1, SLCO2B1, IFI27

Down-regulated or lower (247):
SLC15A2, PLAGL1, SPINK4, GBP2, FAM107A, AP1S1, MAL, ADGRG6, SSR1, GPX2, SLC38A1, MFGE8, PPP1CB, DDX1, LAPTM4B, NPR3, ZDHHC6, LYZ, INAVA, CORO1A, IRF6, NAPG, MYB, RNASE2, KRT7,
NUP37, GZMB, UBE2E3, ADGRG1, TXNDC9, ROPN1B, PROM1, PWP1, PCSK1N, TFF1, PDE4B, L1TD1, CLDN8, EHF, YWHAQ, KLK6, IFT57, VANGL1, CXCL3, ZW10, SLC27A2, COIL, CXADR, RARRES1, TP53I3,
UBR5, FERMT1, HPCAL1, PSMD11, ARL1, FLT3, SPON1, PRR15L, DACH1, MICALL1, BAX, AMMECR1, CDH1, CYB561, TMEM100, CDCA8, IFNG, AKR1C3, GRHL2, SFPQ, EIF4A3, NEBL, SLC5A6, KCNN4, RIPK4,
DUOX2, L1CAM, TEX2, BMP7, ELF5, IDO1, CCR2, HOOK2, IGFBP4, TMEM47, ST14, CXCL12, ACTG2, TARBP1, ASCL1, ATP8B4, EPCAM, CLU, PTBP2, CD8A, COXFA4L2, BCL11A, CHEK1, BMP4, KRT20,
DUSP2, XPO7, CHRDL1, PNMA8A, PDCD4, RAB11FIP1, HIPK1, NSDHL, IVNS1ABP, MAPKAPK5, SERPINB5, PLK1, PTPN7, DLK1, GNAI3, NPTX2, DIAPH2, ZFP36L2, KIF5C, PUF60, FGFR3, CD200, ATG101, TUBB6, PARPBP,
ESRP1, SPINK2, CRIP2, SLC12A2, GPN1, SIDT1, CD59, NR1H2, CDC123, SCYL2, SCGB1A1, PSMA5, VAMP8, GDI2, LDAH, EAF2, AGBL5, MAP7, RAB11FIP2, AK4, NOX1, PREPL, SFRP1, BPGM, HOPX,
STK10, FAR2, SCNN1A, STAR, JUN, NAP1L2, ELANE, MUC2, ABCF1, NANOG, BEX1, AQP1, LTA4H, CXCL9, CREB3L2, ICA1, ECPAS, SOSTDC1, FHL1, SEL1L3, PSME4, KLF6, SI, MLH1, CDKN1B,
CCNA2, CKB, ADD3, TUBA1A, PHACTR2, SPOCK2, CD48, DUSP11, SLC47A1, TUBD1, DHCR7, PRKACB, TLK2, SLC35A3, RASAL1, CLCA4, FASN, PRG2, CPA3, CCND2, RMND1, CDS1, EMX2, GZMK, SPRED2,
LGALS4, CD2, KLK7, CASP10, TSPAN13, PCYOX1, EPHA1, CLCA1, CRYAB, ORC1, UPK1A, RFC5, ACKR1, COL4A6, S100A7, COPS7A, KHDRBS3, BSPRY, ODC1, WFDC1, PIP5K1B, CDH3, FCGBP, DENND2D, CCDC47,
KRT23, AZU1, REG1B, ADAM28, GALNT14, PRTN3, LEFTY1, OLFM4, MPO, CX3CL1, PTBP3, GNPTAB, CD1E, KPNA2, ZNF185, LXN, AMIGO2, ERAP2, GALNT3, SINHCAF, IL12RB2, TSLIG3A
